Gene set: buflomedil-4840
Species: Homo sapiens
Database: Harmonizome dataset CMAP Signatures of Differentially Expressed Genes for Small Molecules
Set type: small molecule perturbation
Association: gene-small molecule associations by differential expression of gene following small molecule perturbation
Measurement: gene expression by microarray

Increased expression (100):
- ACTR8 (actin related protein 8)
- ADRA1D (adrenoceptor alpha 1D)
- AFDN-DT (AFDN divergent transcript)
- AMPD1 (adenosine monophosphate deaminase 1)
- AMPH (amphiphysin)
- ANGPTL2 (angiopoietin like 2)
- APBA2 (amyloid beta precursor protein binding family A member 2)
- ASIC4 (acid sensing ion channel subunit family member 4)
- BAIAP3 (BAI1 associated protein 3)
- BBC3 (BCL2 binding component 3)
- BIRC7 (baculoviral IAP repeat containing 7)
- C22orf46P (chromosome 22 open reading frame 46, pseudogene)
- CACNB2 (calcium voltage-gated channel auxiliary subunit beta 2)
- CD52 (CD52 molecule)
- CDH18 (cadherin 18)
- CEACAM7 (CEA cell adhesion molecule 7)
- CELF2 (CUGBP Elav-like family member 2)
- CNKSR2 (connector enhancer of kinase suppressor of Ras 2)
- COL5A2 (collagen type V alpha 2 chain)
- CR1 (complement C3b/C4b receptor 1 (Knops blood group))
- CYP2B7P (cytochrome P450 family 2 subfamily B member 7, pseudogene)
- DCTN1 (dynactin subunit 1)
- DLK1 (delta like non-canonical Notch ligand 1)
- DOK2 (docking protein 2)
- DYRK1B (dual specificity tyrosine phosphorylation regulated kinase 1B)
- EFNA3 (ephrin A3)
- EGFR (epidermal growth factor receptor)
- EPB41L1 (erythrocyte membrane protein band 4.1 like 1)
- ERG28 (ergosterol biosynthesis 28 homolog)
- FFAR2 (free fatty acid receptor 2)
- FGF2 (fibroblast growth factor 2)
- FGF6 (fibroblast growth factor 6)
- FRMPD1 (FERM and PDZ domain containing 1)
- FUT6 (fucosyltransferase 6)
- GAP43 (growth associated protein 43)
- GNAO1 (G protein subunit alpha o1)
- GREB1L (GREB1 like retinoic acid receptor coactivator)
- GSAP (gamma-secretase activating protein)
- H2AC13 (H2A clustered histone 13)
- H3C1 (H3 clustered histone 1)
- HAND1 (heart and neural crest derivatives expressed 1)
- HBS1L (HBS1 like translational GTPase)
- HEG1 (heart development protein with EGF like domains 1)
- HLCS (holocarboxylase synthetase)
- HMGN5 (high mobility group nucleosome binding domain 5)
- HOXA4 (homeobox A4)
- IFT54 (intraflagellar transport 54)
- ING2 (inhibitor of growth family member 2)
- KCNJ4 (potassium inwardly rectifying channel subfamily J member 4)
- KCNMA1 (potassium calcium-activated channel subfamily M alpha 1)
- KCNMB1 (potassium calcium-activated channel subfamily M regulatory beta subunit 1)
- KLF6 (KLF transcription factor 6)
- KLRG1 (killer cell lectin like receptor G1)
- KYNU (kynureninase)
- LILRB2 (leukocyte immunoglobulin like receptor B2)
- MAPRE2 (microtubule associated protein RP/EB family member 2)
- MTMR8 (myotubularin related protein 8)
- MYL10 (myosin light chain 10)
- NECTIN1 (nectin cell adhesion molecule 1)
- NTRK1 (neurotrophic receptor tyrosine kinase 1)
- OAS1 (2'-5'-oligoadenylate synthetase 1)
- PCSK6 (proprotein convertase subtilisin/kexin type 6)
- PEG10 (paternally expressed 10)
- PHC1 (polyhomeotic homolog 1)
- PIK3CD (phosphatidylinositol-4,5-bisphosphate 3-kinase catalytic subunit delta)
- POU6F1 (POU class 6 homeobox 1)
- PPP1R14D (protein phosphatase 1 regulatory inhibitor subunit 14D)
- PRB1 (proline rich protein BstNI subfamily 1)
- PRKCH (protein kinase C eta)
- PSG6 (pregnancy specific beta-1-glycoprotein 6)
- PTGER3 (prostaglandin E receptor 3)
- PTGS1 (prostaglandin-endoperoxide synthase 1)
- PXDC1 (PX domain containing 1)
- RIMS2 (regulating synaptic membrane exocytosis 2)
- RTEL1 (regulator of telomere elongation helicase 1)
- RUNX3 (RUNX family transcription factor 3)
- SAA4 (serum amyloid A4, constitutive)
- SERHL2 (serine hydrolase like 2)
- SERPINI1 (serpin family I member 1)
- SIX2 (SIX homeobox 2)
- SLC48A1 (solute carrier family 48 member 1)
- SLCO2A1 (solute carrier organic anion transporter family member 2A1)
- SMAD6 (SMAD family member 6)
- SP1 (Sp1 transcription factor)
- SPRY1 (sprouty RTK signaling antagonist 1)
- TMT1A (thiol methyltransferase 1A)
- TNFRSF10B (TNF receptor superfamily member 10b)
- TNFRSF11B (TNF receptor superfamily member 11b)
- TRPM8 (transient receptor potential cation channel subfamily M member 8)
- UBOX5 (U-box domain containing 5)
- UCP1 (uncoupling protein 1)
- UGT2B15 (UDP glucuronosyltransferase family 2 member B15)
- UROD (uroporphyrinogen decarboxylase)
- WDTC1 (WD and tetratricopeptide repeats 1)
- WNT6 (Wnt family member 6)
- YIPF4 (Yip1 domain family member 4)
- ZNF154 (zinc finger protein 154)
- ZNF286A (zinc finger protein 286A)
- ZNF609 (zinc finger protein 609)
- ZSCAN2 (zinc finger and SCAN domain containing 2)

Decreased expression (98):
- PODXL2 (podocalyxin like 2)
- DHODH (dihydroorotate dehydrogenase (quinone))
- ZNF16 (zinc finger protein 16)
- IRAK4 (interleukin 1 receptor associated kinase 4)
- PPFIA3 (PPFI scaffold protein A3)
- CLDN15 (claudin 15)
- CMAS (cytidine monophosphate N-acetylneuraminic acid synthetase)
- TGS1 (trimethylguanosine synthase 1)
- CORO7 (coronin 7)
- SLC25A23 (solute carrier family 25 member 23)
- DYRK3 (dual specificity tyrosine phosphorylation regulated kinase 3)
- PLEKHB1 (pleckstrin homology domain containing B1)
- CYP26A1 (cytochrome P450 family 26 subfamily A member 1)
- SLC39A7 (solute carrier family 39 member 7)
- FGGY (FGGY carbohydrate kinase domain containing)
- CASP3 (caspase 3)
- MVP (major vault protein)
- CPAP (centrosome assembly and centriole elongation protein)
- SLC12A9 (solute carrier family 12 member 9)
- SPSB1 (splA/ryanodine receptor domain and SOCS box containing 1)
- KLF2 (KLF transcription factor 2)
- MSMB (microseminoprotein beta)
- CPSF7 (cleavage and polyadenylation specific factor 7)
- CNN2 (calponin 2)
- P2RX4 (purinergic receptor P2X 4)
- SLC9A8 (solute carrier family 9 member A8)
- LIN7B (lin-7 cell polarity scaffold B)
- RPL10L (ribosomal protein L10 like)
- TDRD7 (tudor domain containing 7)
- FSTL3 (follistatin like 3)
- SPATA7 (spermatogenesis associated 7)
- ARRB1 (arrestin beta 1)
- LRP2 (LDL receptor related protein 2)
- GINS4 (GINS complex subunit 4)
- ZNF205 (zinc finger protein 205)
- B3GNT2 (UDP-GlcNAc:betaGal beta-1,3-N-acetylglucosaminyltransferase 2)
- KLF13 (KLF transcription factor 13)
- MPDU1 (mannose-P-dolichol utilization defect 1)
- C11orf68 (chromosome 11 open reading frame 68)
- HDAC11 (histone deacetylase 11)
- TTC4 (tetratricopeptide repeat domain 4)
- ERO1A (endoplasmic reticulum oxidoreductase 1 alpha)
- DAPP1 (dual adaptor of phosphotyrosine and 3-phosphoinositides 1)
- GTF2A1 (general transcription factor IIA subunit 1)
- RPS6KA1 (ribosomal protein S6 kinase A1)
- MINDY1 (MINDY lysine 48 deubiquitinase 1)
- URM1 (ubiquitin related modifier 1)
- PACS1 (phosphofurin acidic cluster sorting protein 1)
- BMAL2 (basic helix-loop-helix ARNT like 2)
- FCHO1 (FCH and mu domain containing endocytic adaptor 1)
- GATB (glutamyl-tRNA amidotransferase subunit B)
- IFT56 (intraflagellar transport 56)
- PYCR3 (pyrroline-5-carboxylate reductase 3)
- PCOTH (prostate and testis expressed opposite C1QTNF9B and MIPEP)
- ITGA3 (integrin subunit alpha 3)
- COL4A5 (collagen type IV alpha 5 chain)
- ZNF552 (zinc finger protein 552)
- RNF126P1 (ring finger protein 126 pseudogene 1)
- TCTN1 (tectonic family member 1)
- RUNDC3B (RUN domain containing 3B)
- RNF123 (ring finger protein 123)
- TLN1 (talin 1)
- H2BC11 (H2B clustered histone 11)
- SLC44A1 (solute carrier family 44 member 1)
- PCDHB8 (protocadherin beta 8)
- NUDT18 (nudix hydrolase 18)
- CIRSR (corepressor of RBPJ and splicing regulator)
- NRSN2 (neurensin 2)
- ADM (adrenomedullin)
- PLXNA3 (plexin A3)
- SLC16A10 (solute carrier family 16 member 10)
- NLK (nemo like kinase)
- UBIAD1 (UbiA prenyltransferase domain containing 1)
- OR7E156P (olfactory receptor family 7 subfamily E member 156 pseudogene)
- ACAD8 (acyl-CoA dehydrogenase family member 8)
- ENO2 (enolase 2)
- CCDC186 (coiled-coil domain containing 186)
- GNL3LP1 (G protein nucleolar 3 like pseudogene 1)
- FADS2 (fatty acid desaturase 2)
- NDUFAF7 (NADH:ubiquinone oxidoreductase complex assembly factor 7)
- FMO4 (flavin containing dimethylaniline monoxygenase 4)
- LGALS3BP (galectin 3 binding protein)
- TOP6BL (TOP6B like initiator of meiotic double strand breaks)
- ACSF2 (acyl-CoA synthetase family member 2)
- GTF2H3 (general transcription factor IIH subunit 3)
- CTDP1 (CTD phosphatase 1)
- KCNF1 (potassium voltage-gated channel modifier subfamily F member 1)
- KMT5A (lysine methyltransferase 5A)
- TTC23 (tetratricopeptide repeat domain 23)
- YIPF5 (Yip1 domain family member 5)
- DHX35 (DEAH-box helicase 35)
- MEFV (MEFV innate immunity regulator, pyrin)
- TAOK1 (TAO kinase 1)
- MVD (mevalonate diphosphate decarboxylase)
- FKBP10 (FKBP prolyl isomerase 10)
- S100A9 (S100 calcium binding protein A9)
- OVGP1 (oviductal glycoprotein 1)
- KDM5C (lysine demethylase 5C)
